Gene set: timolol-5280
Species: Homo sapiens
Database: Harmonizome dataset CMAP Signatures of Differentially Expressed Genes for Small Molecules
Set type: small molecule perturbation
Association: gene-small molecule associations by differential expression of gene following small molecule perturbation
Measurement: gene expression by microarray

Increased expression (99):
BUB1, VDR, PRKCE, CHRNA3, PLCL2, SLC5A5, MED25, SNHG14, PLXDC1, RETN, RNF17, RAB40C, MPL, PRB1, PI4K2A, SDHD, H2AC4, FLJ11292, PDLIM5, PDE10A, NF1, ALDH1L1, HPX, GRIK5, GAS7,
BBLN, GPR137, CKMT2, PYY, TMEM212, OLFML2A, EHD2, IMPG2, ACOT11, RUNDC3A, POU5F1B, GP2, HNMT, AKR1C1, CA9, GCNT2, DVL2, AHSP, ZNF639, BST2, NRF1, ALPG, FBXO41, DOCK9, KCND3,
SSTR4, FOXG1, KIF25, DGCR2, RBM48, KCNQ2, SIM2, TMT1A, NUP54, RNASE2, HLF, LAMB4, ADAM29, RPL35A, GALNT3, CHI3L2, ATP8B1, MAN1A2, ACTC1, SCN11A, FBXW4P1, CTSF, ENOX2, CLCA2, TTLL5,
IFFO1, ITPR1, TBC1D22A, ATG10, COL1A2, SNCG, DMXL2, INPP4A, AKAP11, NRDE2, FRMD8, OAS1, MOBP, CRMP1, RAP2B, ANP32A-IT1, SLC48A1, COL1A1, LYL1, ZCCHC4, EFNA5, IFIT1, KCNK12, KANSL3

Decreased expression (99):
GJA8, TUBA4B, ZNF34, R3HCC1L, GRIP2, PENK, ADAM15, RGL1, S100A2, TMEM120B, ZNF480, PLPPR1, LARP6, ZNF750, STBD1, EN2, TAB1, MBNL3, LY6G6C, CFAP69, PLEKHO2, SLC22A14, IL4R, PPT2, PIPOX,
MTG1, UPP1, TEX14, CDK6, ERCC6, ASPHD1, SAG, HOXC8, PICK1, SPRY1, OR2F1, EDN1, GNG13, NOS1AP, NAG18, LMO2, CXCL6, TMEM242, DNAJA4, TFAP4, PLEKHF1, ZC3H3, SLC12A8, SCHIP1, DRD1,
COPG2IT1, MMP3, C19orf73, LINC00597, LENEP, UBXN6, FER, DUSP13B, IFI6, DMTN, DVL1, NOCT, IRF2BP1, KLHL25, SPRY2, TARP, LOC729164, ABCA12, FFAR2, THNSL2, CLGN, HLA-DMA, DEF6, GSTA4, ACTL8,
ETV6, TBC1D19, SELENOP, RELN, RAB3IL1, SPRR2B, AGT, WBP2, ARHGEF17, LYPD1, KIF5A, SDS, GSTP1, ZBTB33, KRT15, NOL12, PGR, H1-3, PCDHB8, RPA4, ETAA1, BMP15, MAOB, LRP2
